Organism: Homo sapiens
Source: CM4AI KOLF21J CRISPRi Gene Perturbation Atlas, Harmonizome

Up-regulated genes (213):
LST1, ABCA8, SLC25A34, CNTD1, CLEC4D, C4orf33, RASL10A, ELOVL3, FAM194C, CD47, VSIG10L2, LCN15, ULBP3, TFPI2, PIK3R6, MORN5, CDH5, BPIFC, YIPF5, ITPA, CPLX1, FOXC2, RNF222, SBSN, SORBS3,
CEP295NL, ADRB1, SLC23A3, GGACT, ADGRA3, SMYD1, OXER1, TTLL13, PTH1R, TMPRSS7, FOXR1, DNAAF1, OR14J1, ZMYND10, ENPP7, POU4F1, FPR3, ERICH6, KL, HPGDS, GFRAL, CNPY2, DERL2, FIBIN, IRAK1BP1,
PRKG1, CHRNB2, TBX15, DYRK1A, TACSTD2, IDE, ABCA10, PGPEP1L, ARB2A, RASSF5, CST1, GLT1D1, PCDHGA11, P2RX6, CELA3A, SUPT6H, ADPRM, ITGAD, POU3F2, BRDT, PRR4, RBM8A, SCN10A, TTLL12, AQP1,
GNAS, RAB22A, SNTN, PADI6, HES3, RTP1, SLC47A2, FSCN2, APOH, ZPLD1, PAPSS1, NECTIN4, SAMD7, CLTRN, ELFN2, PCDHB10, KRT17, SERPINB4, SLC6A2, GLP2R, S100G, STYXL2, DHRS12, GOLGA1, GJA10,
LYL1, HNRNPK, OTUD6A, COL15A1, ALDH3B2, KCNV1, SERPINA5, OR56B2, ICAM5, RGR, C8orf82, ZNF593OS, TPH1, CLCF1, DDR1, LGI3, CXorf49C, SH2D1B, RASGRP4, DEDD, RGPD3, SLC4A9, AQP4, CD8B, WNT4,
CPA1, MMP12, CD160, AWAT1, WFIKKN1, CEMP1, C9orf40, TNFRSF13B, COL20A1, GABRR1, CCDC17, CNNM3, SLC25A44, PCDHA13, RAMACL, H4C14, SIK1, LRRC14B, ZC3H11D, MRPS17, ZNF835, FCGR2A, PTPRG, ITGB2, CPLANE2,
SDR16C5, SGSM3, ODAPH, BST2, VCX3A, ERFE, PRF1, REXO5, TIGIT, BTNL8, B3GNT3, TM4SF20, MTHFD2L, TRPC7, FAM9B, B3GNT8, SIRPB1, NCR3, CALHM2, ASAH1, TMEM204, PRDM12, NR1H3, VAV1, PADI1,
TIPE3, LRRC74A, MYT1L, LY6K, MEOX1, GLYATL1B, USP17L2, MAEL, ZMYM4, SPEGNB, RYR1, USP50, C1QTNF9, KLK12, TIMM22, UPK3BL2, C16orf78, ATP5PO, CSF3R, CCDC89, CDH6, ART4, SLC17A8, SSC5D, ELAVL4,
KCNAB1, SEPTIN14, CCNE2, PRPF40B, IFIT1B, P2RX4, OR2J1, BHLHA9, TEX29, MIP, CIMAP1B, DDN, LRRTM3

Silenced gene: NPTN
